# Astrocyte Gene Markers PMID17151600

Organism: Mus musculus
Source: Enrichr library HDSigDB Mouse 2021
Set type: gene signatures collected for Huntington's disease research
Resource: https://www.hdinhd.org/

Genes (40):
- Selplg (selectin, platelet (p-selectin) ligand)
- Gldc (glycine decarboxylase)
- Pla2g7 (phospholipase A2, group VII (platelet-activating factor acetylhydrolase, plasma))
- Sox8 (SRY (sex determining region Y)-box 8)
- Atp1a2 (ATPase, Na+/K+ transporting, alpha 2 polypeptide)
- Aldoc (aldolase C, fructose-bisphosphate)
- Septin4 (septin 4)
- Glul (glutamate-ammonia ligase)
- Id3 (inhibitor of DNA binding 3)
- Apoe (apolipoprotein E)
- Plpp3 (phospholipid phosphatase 3)
- Emx2 (empty spiracles homeobox 2)
- Dbi (diazepam binding inhibitor)
- Bcan (brevican)
- Aqp4 (aquaporin 4)
- Stab1 (stabilin 1)
- Ncan (neurocan)
- S1pr1 (sphingosine-1-phosphate receptor 1)
- Gja1 (gap junction protein, alpha 1)
- Dip2a (disco interacting protein 2 homolog A)
- Mlph (melanophilin)
- Cldn5 (claudin 5)
- Cst3 (cystatin C)
- C1qa (complement component 1, q subcomponent, alpha polypeptide)
- Sparcl1 (SPARC-like 1)
- Gfap (glial fibrillary acidic protein)
- Mfge8 (milk fat globule EGF and factor V/VIII domain containing)
- Sparc (secreted acidic cysteine rich glycoprotein)
- Prdx6 (peroxiredoxin 6)
- Clu (clusterin)
- Atp1a4 (ATPase, Na+/K+ transporting, alpha 4 polypeptide)
- Cd63 (CD63 antigen)
- Itgb5 (integrin beta 5)
- Hepacam (hepatocyte cell adhesion molecule)
- Atp13a5 (ATPase type 13A5)
- Matn4 (matrilin 4)
- Gpr37l1 (G protein-coupled receptor 37-like 1)
- Magi1 (membrane associated guanylate kinase, WW and PDZ domain containing 1)
- Itgam (integrin alpha M)
- Gsn (gelsolin)

Study: PMID:17151600
